Gene set: DOCK4
Species: Homo sapiens
Database: Harmonizome dataset LINCS L1000 CMAP CRISPR Knockout Consensus Signatures
Description: dedicator of cytokinesis 4. This gene is a member of the dedicator of cytokinesis (DOCK) family and encodes a protein with a DHR-1 (CZH-1) domain, a DHR-2 (CZH-2) domain and an SH3 domain. This membrane-associated, cytoplasmic protein functions as a guanine nucleotide exchange factor and is involved in regulation of adherens junctions between cells. Mutations in this gene have been associated with ovarian, prostate, glioma, and colorectal cancers. Alternatively spliced variants which encode different protein isoforms have been described, but only one has been fully characterized. [provided by RefSeq, Jul 2008] (NCBI Entrez Gene Database, 9732)
Link: https://ncbi.nlm.nih.gov/gene/9732
Set type: gene perturbation
Association: gene-gene associations by differential expression of gene A following perturbation of gene B
Measurement: gene expression by L1000 assay

Increased expression (250):
GLUL, PRDX2, MGP, SLC5A6, DPYD, SMC1A, ALDH1A2, ADO, OLFM1, NTS, OLFM4, NCAPD3, KIF20A, NUSAP1, LYZ, POLE2, RARRES1, ITGAE, PLK1, TMSB15A, RAD23B, INSIG1, TMT1A, SRSF1, MYO5C,
KIF15, DLGAP5, CHN1, CSRP3, FASN, GOLGA8A, FAM3C, PSRC1, IDH2, LMNB1, XIC, RACGAP1, BIRC5, GINS2, FXYD6, SPARCL1, KRT19, HADHA, CCNF, CDC45, SUB1, RAB20, SAP30, ZBTB18, HYOU1,
SLC24A3, SPC25, CST3, PROM1, DUT, PRC1, GNA11, HMGB1, CEP15, TFF3, SMC2, GET1, NCAM1, OIP5, REG3A, FBXO5, PRKCB, SLC37A4, CDCA3, CADPS2, SDC2, PTCH1, KIF18B, NRGN, NUP85,
RFC5, H2AX, FKBP5, EEF1A2, TIMELESS, GPD1L, CROCCP2, HMGB2, ICMT, HOXC6, LBR, TOP2A, THYN1, ACAT2, NR2F2, DBF4, AGPAT5, TRMT5, PBK, CDC42EP4, BMP4, XPO7, IL17RB, LSM5, RUFY3,
PBX1, TBL1XR1, MYBL1, ESPL1, FEN1, HMMR, PCNA, SEPHS1, CD209, TMX1, FOXM1, GTSE1, EGR2, UBE2S, TMEM100, HS3ST1, HMGB3, PRMT1, ELOVL2, SRSF7, ANP32E, PAFAH1B1, NR2F1, DMBT1, GABBR1,
ARHGAP19, STMN1, NCAPH, DEFA5, PRKDC, DHRS11, LMNB2, SERPINA3, TMPO, GLB1L2, ASPM, NEK2, NIPSNAP2, B3GNT1, CXCL6, FANCL, TBL1X, FKBP1B, RNF130, ZDHHC17, ACAD8, PRIM1, LIG1, NES, DCXR,
RANBP1, PRKD3, CYP2B6, TIA1, GANAB, DHCR7, BCLAF1, CCNB1, KIF11, NCAPD2, AURKB, AMD1, ASF1B, RPA3, ISL1, SAXO6, TSPAN5, SPAG5, RBBP8, ITGB3BP, NEIL3, MAD2L1, CHRDL1, PIMREG, CCNB2,
HNRNPR, MCM5, PARPBP, NUCKS1, SPRY2, MCM6, ELOVL6, C7, ATF1, MDFIC, HHEX, FGFR1, CDC7, RPA1, PPP1CC, SUZ12, TMX4, PAN2, PSIP1, ANKRD49, CHI3L2, MRTFB, ABHD10, RAD51AP1, CDCA4,
PLN, SELENOP, RRM2, CKAP2, SAC3D1, DEK, ANKRD10, DPT, A2M, REG1B, PCDH9, THAP12, CCNA2, NMU, CD302, ANXA6, AKR7A2, EFNB3, FADS1, NEMP1, OPN3, CCND2, ARG2, TMEM109, RCN2,
RUVBL1, KIFC1, EFEMP1, METRN, SLC22A4, TDP1, KIF18A, CCDC47, SFTPB, TARDBP, ELP5, LDB2, SPTSSA, RMI1, MSANTD2, CENPF, ARID4A, CEP43, SLC25A15, CHEK2, TRAF4, CYP1B1, TMEM106C, COPS7A, EZH2

Decreased expression (249):
HSPB1, MVP, IFI27, IFI44L, IFIT1, HSPA1A, CHAC1, MX1, IFI6, KRT14, CRYAB, SERPINB2, RPS4Y1, EIF1AY, GADD45A, CDKN1A, IFIT3, ECM1, CCN2, AQP3, DNAJB2, RFTN1, ATF3, TNFSF10, IFI44,
DSP, HSPA2, AOC1, KDM5D, DIPK1A, ISG15, MX2, HMOX1, CA12, IRF7, INHBA, KLK5, TM4SF1, PERP, LGALS3BP, OAS1, SCGB2A1, ZNF91, H2BC5, HTRA1, AHNAK2, CTSD, ASS1, TFPI2, ADM,
RELB, KLF6, TUBA4A, MAP7, KRT16, CFB, FTH1, ISG20, FOLR1, POLDIP2, NT5E, HERC6, IFIH1, ZMAT3, OAS2, SLPI, TIPARP, TNIP1, MAST4, DDX3Y, F2RL1, CTSV, OPTN, IER5, RSAD2,
KRT6A, TUFT1, UBE2L6, FN1, TRIM22, LAMB3, COL11A1, CXCL10, ABLIM1, TNFRSF12A, MLLT3, ALDH3B1, KLK11, TMBIM1, IL1B, LRRC8D, NDRG1, COMP, RBM34, ZFP36, COL9A2, JUNB, OASL, NUPR1, RRAGC,
CCN3, NVL, SP110, ATP6V0E1, KLK10, SIK1, THBS1, ITPRID2, USP18, KRT5, SNAI2, IL6R, LAMC2, SERPINE1, BEX4, KLF2, PPP1R15A, PEG10, RIGI, LAMA3, SP100, CYB5R1, IFI35, THBS2, ALDH8A1,
PHLDA2, AMOTL2, OAS3, BTG2, EMX2, RND3, ARHGEF3, PXDC1, SLC18A1, FSCN1, S100A2, NOTCH1, AK1, CXCL11, SAMD9, QPRT, CCR7, MYH9, FOSL1, ID3, ZBED2, SWAP70, MET, CRCT1, PTK2B,
TNFSF4, SLC2A6, CST1, CAPN3, SAT1, H2AC6, MYOF, KRT7, NEU1, RALA, SERPINB5, MICAL1, IFIT2, TMEM140, MYO6, POLR2D, SQSTM1, IL1A, IGF2R, P4HA2, YPEL5, MAP7D1, TSPAN1, TYMP, PMAIP1,
CX3CR1, LBH, RRAD, SLC12A8, TP53I3, CLTB, MALL, RIOK3, ELF4, NEDD9, ZNF394, PARP12, GPX1, TPP1, CLIC5, AKR1B1, MYC, DUSP4, EDN1, GLRX, IRF9, ABCG1, LRRFIP1, PSMF1, CTNND1,
PTP4A1, JAG1, DUSP10, INAVA, SCEL, GNG11, CALML5, MTCH1, QSOX1, SUGCT, FHL2, IL1RN, LEF1, SCNN1A, ARHGEF2, CDH6, AKIRIN1, LCN2, ADGRE5, IFITM1, TNFAIP3, PITX3, PYCARD, DNAJB1, VEGFC,
AEBP1, NSG1, SERINC1, WARS1, TRIP6, KLF9, KLF5, TIMP3, RIPK2, KRT6B, BBOX1, PGGHG, SGK1, OSBPL10, TNFRSF10B, SEMA3B, HMGCS2, IRF1, TMEM59, SPATS2L, ELL2, FOSB, KDM5A, S100A11
